Organism: Homo sapiens
Source: Harmonizome dataset Carcinogenome Chemical Perturbation Carcinogenicity Signatures
Set type: small molecule perturbation
Association: gene-small molecule perturbation associations by differential expression of gene following small molecule perturbation
Measurement: gene expression by L1000 assay

Increased expression (62):
ST6GALNAC2, SLC1A4, WFS1, ADGRE5, DFFA, ALDOC, TIMM17B, ACAA1, AGR2, SH3BP5, FDFT1, INSIG1, STXBP1, TXNL4B, ACLY, WIF1, PNKP, P4HTM, LPGAT1, SLC2A6, ECH1, S100A4, TAC1, PTPN6, ABHD6,
SLC67A1, PKN1, SARAF, ANO1, PROCR, IL1B, GLRX, NUCB2, DPH2, TNFRSF6B, LRP10, MLLT11, ATG9A, ACADVL, VPS54, DHCR7, TBC1D31, CCDC92, PRAF2, HSD17B1, AAMDC, ANO10, RAB5B, EPS8, GRINA,
CDPF1, SERPINE1, TMEM94, TMBIM1, SLC29A2, ADD3, FOXO4, POLD4, CRAT, ANXA4, ZNF451, PRR7

Decreased expression (88):
- SLC25A46 (solute carrier family 25 member 46)
- PCNA (proliferating cell nuclear antigen)
- TUBB6 (tubulin beta 6 class V)
- DCK (deoxycytidine kinase)
- SLC35F2 (solute carrier family 35 member F2)
- BID (BH3 interacting domain death agonist)
- NT5DC2 (5'-nucleotidase domain containing 2)
- MCM6 (minichromosome maintenance complex component 6)
- KDM3A (lysine demethylase 3A)
- RALGDS (ral guanine nucleotide dissociation stimulator)
- MYBL2 (MYB proto-oncogene like 2)
- SNRPB2 (small nuclear ribonucleoprotein polypeptide B2)
- NXT1 (nuclear transport factor 2 like export factor 1)
- TOR1A (torsin family 1 member A)
- GTPBP8 (GTP binding protein 8)
- IL21 (interleukin 21)
- HS6ST1 (heparan sulfate 6-O-sulfotransferase 1)
- FEN1 (flap structure-specific endonuclease 1)
- ADRB2 (adrenoceptor beta 2)
- SNX5 (sorting nexin 5)
- NUP88 (nucleoporin 88)
- PCDHB3 (protocadherin beta 3)
- SAMSN1 (SAM domain, SH3 domain and nuclear localization signals 1)
- TNFRSF4 (TNF receptor superfamily member 4)
- GINS1 (GINS complex subunit 1)
- BASP1 (brain abundant membrane attached signal protein 1)
- RIN2 (Ras and Rab interactor 2)
- SNRPB (small nuclear ribonucleoprotein polypeptides B and B1)
- MAP2K4 (mitogen-activated protein kinase kinase 4)
- NDUFB6 (NADH:ubiquinone oxidoreductase subunit B6)
- RPA3 (replication protein A3)
- STMN1 (stathmin 1)
- MCM3 (minichromosome maintenance complex component 3)
- GRWD1 (glutamate rich WD repeat containing 1)
- AAR2 (AAR2 splicing factor)
- HDAC2 (histone deacetylase 2)
- NOP2 (NOP2 nucleolar protein)
- ARHGDIB (Rho GDP dissociation inhibitor beta)
- GTF3C4 (general transcription factor IIIC subunit 4)
- C1QA (complement C1q A chain)
- FLNC (filamin C)
- NDUFV2 (NADH:ubiquinone oxidoreductase core subunit V2)
- ZWINT (ZW10 interacting kinetochore protein)
- TOR4A (torsin family 4 member A)
- ITPA (inosine triphosphatase)
- CRNKL1 (crooked neck pre-mRNA splicing factor 1)
- MYL4 (myosin light chain 4)
- FCGBP (Fc gamma binding protein)
- STAB1 (stabilin 1)
- ENOPH1 (enolase-phosphatase 1)
- PFKFB3 (6-phosphofructo-2-kinase/fructose-2,6-biphosphatase 3)
- CAAP1 (caspase activity and apoptosis inhibitor 1)
- CORO1A (coronin 1A)
- AK8 (adenylate kinase 8)
- GJD2 (gap junction protein delta 2)
- AQP2 (aquaporin 2)
- DCTN5 (dynactin subunit 5)
- BARX2 (BARX homeobox 2)
- SLN (sarcolipin)
- TYMS (thymidylate synthetase)
- H2AX (H2A.X variant histone)
- CSTF2 (cleavage stimulation factor subunit 2)
- POLE3 (DNA polymerase epsilon 3, accessory subunit)
- GINS2 (GINS complex subunit 2)
- C1QB (complement C1q B chain)
- EPB41L4A (erythrocyte membrane protein band 4.1 like 4A)
- NAP1L4 (nucleosome assembly protein 1 like 4)
- ERN1 (endoplasmic reticulum to nucleus signaling 1)
- TMEM123 (transmembrane protein 123)
- MRPL35 (mitochondrial ribosomal protein L35)
- RBBP9 (RB binding protein 9, serine hydrolase)
- STOML2 (stomatin like 2)
- NLRP2B (NLR family pyrin domain containing 2B)
- CTCF (CCCTC-binding factor)
- RAP1A (RAP1A, member of RAS oncogene family)
- LGI2 (leucine rich repeat LGI family member 2)
- MXRA5 (matrix remodeling associated 5)
- GADD45B (growth arrest and DNA damage inducible beta)
- COMMD10 (COMM domain containing 10)
- TMEM230 (transmembrane protein 230)
- GNG4 (G protein subunit gamma 4)
- LOX (lysyl oxidase)
- MBTPS2 (membrane bound transcription factor peptidase, site 2)
- GAL3ST4 (galactose-3-O-sulfotransferase 4)
- STATH (statherin)
- MCM5 (minichromosome maintenance complex component 5)
- TMEM126B (transmembrane protein 126B)
- FANCG (FA complementation group G)

Gene list: CRCGN015_MCF10A.TP53.M_24H:E10
4,4'-methylene-bis(2-methyl?aniline) 100.97 um perturbation at 24 h in MCF10A.TP53.M (Carcinogenome)
